Gene set: BC-43-PD20_1uM
Species: Homo sapiens
Database: Harmonizome dataset NIBR DRUG-seq U2OS MoA Box Gene Expression Profiles
Description: Dose=1uM, GPR52 agonist-1, GPR52 agonist targeting GPR52 (Novartis, 59193920)
Link: https://pubchem.ncbi.nlm.nih.gov/compound/59193920
Set type: drug perturbation
Association: gene-drug perturbation associations by differential expression of gene following drug perturbation
Measurement: gene expression by RNA-seq

Increased expression (58):
- MYL2 (myosin light chain 2)
- CRYAB (crystallin alpha B)
- RPL28 (ribosomal protein L28)
- RPL35 (ribosomal protein L35)
- RPL36 (ribosomal protein L36)
- ELOB (elongin B)
- BLOC1S1 (biogenesis of lysosomal organelles complex 1 subunit 1)
- C19orf33 (chromosome 19 open reading frame 33)
- PPDPF (pancreatic progenitor cell differentiation and proliferation factor)
- RPS16 (ribosomal protein S16)
- FAU (FAU ubiquitin like and ribosomal protein S30 fusion)
- RPS18 (ribosomal protein S18)
- LGALS1 (galectin 1)
- RPL18A (ribosomal protein L18a)
- RPL37 (ribosomal protein L37)
- KRT18 (keratin 18)
- RPS19 (ribosomal protein S19)
- MVP (major vault protein)
- RPS11 (ribosomal protein S11)
- PFDN5 (prefoldin subunit 5)
- ATP6V0B (ATPase H+ transporting V0 subunit b)
- NDUFA11 (NADH:ubiquinone oxidoreductase subunit A11)
- RPL13A (ribosomal protein L13a)
- NDUFB4 (NADH:ubiquinone oxidoreductase subunit B4)
- COX5B (cytochrome c oxidase subunit 5B)
- UQCRC1 (ubiquinol-cytochrome c reductase core protein 1)
- GUK1 (guanylate kinase 1)
- SH3D19 (SH3 domain containing 19)
- PHPT1 (phosphohistidine phosphatase 1)
- UBB (ubiquitin B)
- C12orf57 (chromosome 12 open reading frame 57)
- RPS9 (ribosomal protein S9)
- RPS15 (ribosomal protein S15)
- POLR2L (RNA polymerase II, I and III subunit L)
- CUEDC1 (CUE domain containing 1)
- ZNHIT1 (zinc finger HIT-type containing 1)
- NDUFA6 (NADH:ubiquinone oxidoreductase subunit A6)
- RPL30 (ribosomal protein L30)
- RPS29 (ribosomal protein S29)
- SSR4 (signal sequence receptor subunit 4)
- RUVBL2 (RuvB like AAA ATPase 2)
- S100A9 (S100 calcium binding protein A9)
- RPS5 (ribosomal protein S5)
- MYL12B (myosin light chain 12B)
- HDAC5 (histone deacetylase 5)
- RPL37A (ribosomal protein L37a)
- RPLP2 (ribosomal protein lateral stalk subunit P2)
- UBA52 (ubiquitin A-52 residue ribosomal protein fusion product 1)
- POLR2I (RNA polymerase II subunit I)
- RNF181 (ring finger protein 181)
- NAA38 (N-alpha-acetyltransferase 38, NatC auxiliary subunit)
- MZT2B (mitotic spindle organizing protein 2B)
- UQCR11 (ubiquinol-cytochrome c reductase, complex III subunit XI)
- PSMB3 (proteasome 20S subunit beta 3)
- NDUFA3 (NADH:ubiquinone oxidoreductase subunit A3)
- ROMO1 (reactive oxygen species modulator 1)
- TIMP1 (TIMP metallopeptidase inhibitor 1)
- RPS17 (ribosomal protein S17)

Decreased expression (18):
- CPA4 (carboxypeptidase A4)
- HNRNPAB (heterogeneous nuclear ribonucleoprotein A/B)
- CDKN1B (cyclin dependent kinase inhibitor 1B)
- NOMO1 (NODAL modulator 1)
- ATP6V0C (ATPase H+ transporting V0 subunit c)
- LOXL2 (lysyl oxidase like 2)
- IST1 (IST1 factor associated with ESCRT-III)
- IPO4 (importin 4)
- HNRNPA2B1 (heterogeneous nuclear ribonucleoprotein A2/B1)
- ADAM9 (ADAM metallopeptidase domain 9)
- HLA-C (major histocompatibility complex, class I, C)
- POGZ (pogo transposable element derived with ZNF domain)
- UBL4A (ubiquitin like 4A)
- TMEM69 (transmembrane protein 69)
- CNDP2 (carnosine dipeptidase 2)
- DNAJC5 (DnaJ heat shock protein family (Hsp40) member C5)
- SPARC (secreted protein acidic and cysteine rich)
- MAFF (MAF bZIP transcription factor F)
